# CPC006 HA1E 6H-BRD-A81541225-10.0

Organism: Homo sapiens
Source: Enrichr library LINCS L1000 Chem Pert
Set type: genes differentially expressed after treatment with a drug or compound
Resource: https://clue.io/

Up-regulated or higher (31):
PAX8 PODNL1 RBM15B KXD1 CYP51A1 CYP2W1 C2CD5 ARIH1 PTK2B ARSD ALDH6A1 ERLIN1 SLC14A2 CASKIN2 ERG SMNDC1 C1QB ADH5 AP1M2 ADCK2 XPO7 TBC1D31 RHOV KIAA0753 GYS1
C5 PSEN1 UBE2C AP2S1 BMP10 CELF2

Down-regulated or lower (11):
- ADRA1A (adrenoceptor alpha 1A)
- CDC45 (cell division cycle 45)
- COPS7B (COP9 signalosome subunit 7B)
- IGHM (immunoglobulin heavy constant mu)
- ITGB3 (integrin subunit beta 3)
- LEPR (leptin receptor)
- LILRB3 (leukocyte immunoglobulin like receptor B3)
- PRLH (prolactin releasing hormone)
- ZNF821 (zinc finger protein 821)
- ZNF83 (zinc finger protein 83)
- ZNF862 (zinc finger protein 862)
